CPC011 PC3 6H-idarubicin hcl-10.0
Homo sapiens, Enrichr library LINCS L1000 Chem Pert

Set type: genes differentially expressed after treatment with a drug or compound
Resource: https://clue.io/

Up-regulated or higher (39):
IGF2R ZSCAN16 RFNG POLR1HASP CYP1A2 OR10J1 RRN3 APOA1 RADX CDK10 DTX2 BDH2 BMAL1 ZSCAN12 ADCY9 DNASE2 CELSR3 ZYX IFI44L IDH2 ZP2 EID1 MAPKBP1 TOX4 ZRSR2
IQCH AGER PPIB NTRK2 KRT13 CNOT8 KRT12 CD55 SEC22B WSB1 DOCK6 ZZEF1 PHC1 ECEL1

Down-regulated or lower (78):
ABCA5, ABCA6, ABCF1, ADAMTS7, ADH5, AMACR, AMDHD2, ANXA5, AOX1, AQP1, ARHGAP28, ARID5B, ARPC2, ASIC2, ASMT, ATG12, ATXN7L1, AURKA, BATF, BHLHE40, CA4, CALM1, CALU, CAPRIN1, CARMIL1,
CASP10, CCL5, CCND3, CIAO3, COIL, COL10A1, CTF1, CTRL, CYLD, DNAI2, DNAJA3, DNMBP, DRAM1, DSN1, ELAC1, EML3, FAM149B1, FDFT1, GUCA1A, HDAC6, HNRNPH2, HSD17B11, HSPH1, IARS2, JPT2,
KAT6A, KIF14, KLHL21, LAMP5, LHX1, LYRM1, MAP2K5, MELK, MVB12B, NNT, NPC1, P4HTM, PHGDH, PRKG1, PTPN21, PTPN6, RAC2, SH3BP5, SKIC2, SLC35A1, SMNDC1, SORBS3, STAT5B, TMEM230, UBE3C,
XPNPEP1, YJU2, ZNF586
